# SA-1447005

Organism: Homo sapiens
Source: Enrichr library LINCS L1000 Chem Pert Consensus Sigs
Set type: genes differentially expressed after treatment with a drug or compound
Resource: https://maayanlab.cloud/sigcom-lincs/#/Download

Up-regulated or higher (246):
ANGPT1, TMEM70, CYB5R1, FOSL1, RAD23B, RUNX3, STIP1, PPBP, CD99, PRDX1, NXF1, BMP7, PSMD14, CRISP3, DENND1B, MAPK6, HMOX1, EIF4G2, TENT5A, LAMTOR3, CSNK1A1, TDP2, HSP90AA1, ZBTB43, EIF5,
KLHL21, TXNL4B, ODC1, TXN, MAFG, SLC20A1, DUSP2, ZNF394, KDM5D, MSX1, IFRD1, CD4, DNAJB4, PSMB7, DDIT3, KLF4, STAM, COL2A1, UBB, BLMH, TUBA4A, CLTB, HSPD1, HSPA6, ELANE,
CREBBP, TXNL1, HSPB8, UGDH, PSMD1, USP7, ZFP36, DNAJB1, ZNF165, ANXA5, UCHL1, UFM1, GNAS, S100P, UFD1, EN1, ATP6V1G1, ELF4, SERPINH1, HBB, FAM53C, NUP153, PLA2G2A, TUFT1, HSPA8,
PIR, MSRB1, JMJD6, MOSPD1, LSG1, GSR, MMP3, KCMF1, HSPH1, CEMIP, PSMD11, SP2, HSPA2, ABHD3, ME1, ZDHHC7, SLC7A11, ATF5, MAPRE1, OSER1, MMADHC, BPIFA1, RAB5IF, FTH1, CEBPG,
RHCG, FOXJ3, ZYX, TCP1, YPEL5, CCDC59, TSPYL2, RSRC2, DNAJA1, DDIT4, BSDC1, GABARAPL1, PPIF, MAP1LC3B, CFAP20, TXNRD1, EIF4A1, CLIC2, IER5, AKR1C3, TGFBI, RYBP, TRA2B, ADM, NAA16,
MS4A6A, LRRFIP1, LIMS1, JUN, AKR1B10, DLX2, RBBP6, ELL2, ZNF44, CDKN2AIP, RRAD, CKS2, ABHD4, ATF3, TIMM22, EMC3, GADD45A, POPDC3, BLVRB, DOCK10, BAG3, ALDH3A1, SOS1, RNF114, CDKN1A,
TMEM255A, HSPA4L, GULP1, SULT1A1, ATP6V0B, RBM15, S100A9, GCLM, CBR3, HERPUD1, BTG3, ABCG2, TDO2, ZC3HAV1, PGD, TEX10, AQP3, ARC, MLLT11, TXNDC9, DNAJC2, STATH, HSP90AB1, FAM13B, DCLRE1C,
AKR1C2, CTH, AP1G1, SPRR3, WNT5A, APOB, ARPC5L, TBP, SLC7A8, HSPA1A, PMAIP1, CSRP1, DNAJB9, HSPA5, ATF4, SLC30A1, AHSA1, MAFB, KIF5B, DDX3Y, SQSTM1, GLA, CHI3L1, G6PD, BRD2,
HBD, OAZ1, GPX2, SPINK5, GABPB1, SLC3A2, ANKRD12, SEC24B, HIC2, DSG3, TALDO1, INHBE, IL6R, PSMD12, BRD4, CACYBP, KCTD9, RAE1, PLBD1, TUBB2A, CLU, AK1, SAR1A, KLF10, ADCY7,
KCTD5, NQO1, SLC2A1, ZNF473, PSME4, PPP1R15A, FOXG1, CHAC1, FOXD1, EIF1AY, CHORDC1, RANBP9, CNOT4, SOD1, YBX1, CTSL, IST1, AKR1C1, MRPL18, RBM39, EIF1

Down-regulated or lower (247):
MXRA7, MGP, APOLD1, FST, DTX4, RARRES1, POSTN, ENPP4, TSPAN12, TYRP1, DEPTOR, SPARCL1, TPCN1, FAAH, KRT7, LAMA5, NPY, NREP, BHLHE40, PDE4B, EHBP1, SOX9, TKTL1, PNMA8A, KCNJ16,
ST6GALNAC5, GJA1, RGS10, ABLIM1, THBS1, USP18, SORBS2, IFITM2, IFI44L, ALOX5, COL15A1, F2R, MYH10, AOX1, CTSH, CD9, IRS1, SCD5, LRRN3, PLAT, ADGRF5, CCNF, IFT57, B4GAT1, NBL1,
NTM, SVIL, FBN2, ANOS1, SPINT2, ACSF2, CLDN3, VTCN1, ADRB2, TPSAB1, LGALS1, SLC11A2, PTP4A3, TM7SF2, SOBP, AREG, IFITM3, PKIG, KRT17, C3, RAB38, IGFBP3, ACSL1, DHCR24, THBS2,
MALL, ACO1, BGN, COL3A1, PRKAR2B, PAN2, CRIP2, AEBP1, THY1, TMPRSS3, GALNT6, ZBED2, AGR2, SRPX, WWC1, RNF128, SLC35E2B, ACP6, IFI6, SLC38A10, NNMT, SLC4A4, LAMP5, ARHGDIB, TUBA1A,
SPDEF, NIPSNAP2, LGALS3BP, HLA-DMB, SPON1, SORD, ACADM, ADD3, TFF1, RIN2, SLC39A4, MYOF, MST1, ABAT, EHD2, AKR7A2, NAV2, HSD17B8, DDX60, KCNK3, CCDC85B, TNFSF10, SULF1, ZNF185, BIK,
CNN3, SPRY1, BCAT2, REG1A, FAM107A, TSPAN4, CAMK2N1, TOP2A, PLEKHJ1, SCNN1A, BUB1, TPM1, DAPK1, INHBA, BHLHE41, YEATS4, CDC25B, KRT14, KLK2, GBP1, FADS2, KCNJ15, AKAP12, GALE, ARMCX2,
THYN1, CP, LUM, ARHGAP29, EPCAM, IQGAP2, NEDD9, DMXL2, MLPH, IGF1, TGM2, SFRP1, LMO3, PODXL, FARP1, ALCAM, MRPS16, DKK3, ST3GAL5, C7, RGS5, GALNT7, SOX4, ATP6V0E2, MARCKSL1,
PDP1, AK4, TFF3, PKP4, MTUS1, SORL1, CKB, RGS13, PDE9A, CCN3, ANXA3, GPD1L, SPAG4, CCN1, UGT2B28, SDHAF3, EPHA4, MET, KANK1, CILP, RAPGEF5, CXCL1, AMIGO2, PRSS23, CBR4,
TACSTD2, VSNL1, POLR2L, CA9, RBP1, EFR3A, TPSB2, SLC25A1, DDAH1, TLE1, DGLUCY, PTGIS, RETSAT, HMG20B, NFIB, COG2, PLPP1, FSTL1, SPARC, OPHN1, PLAAT4, PCP4, ADA, NR2F1, PDLIM3,
RARRES2, TNIK, MXRA5, PEG10, KRT23, CCNB2, TNS3, IFIT1, ALDH1A3, CDC42EP3, DLD, HSPG2, PCNA, PNMA2, ENO2, TMCO6, PEBP1, LIPG, CCN2, KDELR3, ITGA3, TCEA2
